# Gentamicin-267 mg/kg in Corn Oil-Rat-Kidney-1d

Organism: Rattus norvegicus
Source: Enrichr library DrugMatrix
Set type: genes differentially expressed in rat or human cells and tissues after a compound
Resource: https://ntp.niehs.nih.gov/drugmatrix/

Up-regulated or higher (350):
Ctsh, Ppcs, Pc, Mgp, Vmp1, Hdip1, Psma2, Cuta, Psmb10, Rbp1, Ppp1cb, Mgat4b, Dpp7, Son, Cxhxorf38, Naxe, Tpt1, Chdh, Rbbp7, Exosc4, Hif1a, RGD1565889, Ndufs2, Immt, Rps3a,
Etfb, Cd74, Atp6v0b, Tmem51, Rdh16, Stt3b, Ndufs7, Pgcka1, Rnase4, Washc3, Psma6, Gpx3, Ndufb11, Atp5mf, Nifk, Rpl35a, Cmbl, Rpl32, Rps6, Med21, Gclm, Atp6v1h, Emc3, Fxyd2, Ndfip1,
Fcgrt, Tmem208, Selenop, Anxa1, Rhoc, Ubl3, Mrpl32, Pacc1, Acads, Myh9, Sephs2, L3hypdh, Hspe1, Tmem183a, Ivd, C18h18orf32, Rtcb, Psmc2, Slc6a8, Psmd12, Nudc, Nxt1, Plpbp, Cltc, Hmgb1,
Lyz2, Tbca, RGD1564906, Dgkg, H2az2, Fkbp5, Sfpq, Cox7b, Mpp1, Tmem256, Ndufb8, Bola1, Snrnp27, Ldha, Hexa, Tmem11, Bag3, Bag1, Pitpnb, Jtb, Calml4, Gchfr, Mmp14, Wsb2, Fcgr3a,
Oas1k, Pon2, Gabarap, Timm10, Psmb7, Dnajc15, Itpa, Glod5, Vim, Sat2, Tmed7, C1qb, Tmem223, Tfam, Tmem138, Trappc6a, Ndufv2, Fbl, Tsc22d1, Tyrobp, Pet100, Snrpel1, Clns1a, Rpsa, Bckdhb,
Eef1b2, Ran, Zfand6, Pop5, Eif5b-ps1, Arl6ip5, Rida, Rps17, Eci3, Tm9sf2, Clta, Pmpca, Grn, Ncbp1, Esd, Tmem252, Hspa8, Rin2, Eps8, Rps20, Ndufs6, Bbs2, Crat, Edf1, Churc1,
Rpl29, Rfk, S100g, Ndufb7, Clk4, C1qc, Camk2n1, Psma5, Os9, Mcrip2, Slc9a3, Psme1, Anpep, Cops2, Echdc2, Rsl1d1, Trpm7, Spp1, Cops4, Uqcc2, Cox5a, Rpl39, Irf2bpl, Lactb2, RT1-DMb,
S100a4, Nherf1, Sgta, Hspa5, Furin, Defb1, Glrx3, Mrps33, Pdcd2, Rab17, Mterf4, Irak1, Atp6v1f, Ugp2, Pgm2, Pfdn1, Ndufa3, Prelid1, Selenoh, Usp33, Lypla1, Cops6, Lypla2, Ybx1, Hnrnpm,
Acly, Lsm5, Ddc, Lrp2, Selenow, Timm10b, Tgoln2, Gal, Cfl1, Clec4a3, Ptcd3, Rbck1, Man1b1, Atg12, Atp5mc1, RGD1565157, Dyrk2, Sdf2l1, Kars1, Prodh2, Pitrm1, Bcl7c, Bmi1, Glul, Tnc,
Apoe, Slc19a1, Mtarc2, Pbld1, Ifngr1, Tgm2, Sorbs1, Retreg1, Use1, Cltrn, Ctsl, Lamp1, Rps15, Samm50, Gjb1, Manf, Ndel1, Stmn1, Uqcrh, Nme2, Selenof, Fmc1, Rps7-ps20, Psat1, Atp5po,
Lgals3bp, RGD1561181, C1qa, Ostf1, Mrps7, Park7, Rps19, Kdelr1, Timm13, Cct2, Spp2, Rpl23, As3mt, Acp5, Lamtor4, Acat1, Rnaset2, Usp3, Umod, Ibsp, Acaa2, Fahd2a, Cxcl12, Mrpl18, Derl1,
Slc4a4, Chchd3, Calm2, Fth1, Cnn3, Luc7l2, Nlgn2, Fuca1, Txn1, Ggh, Psmb3, Ciao2a, Polr2g, Txndc12, Stx5, C7h8orf82, Ndufb5, Mrps23, Babam2, Rps5, Psmb4, Cope, Pcolce, Tceal8, Enpep,
Urod, Pts, Memo1, Cr1l, Rbm18, Stard10, Pfdn5, Rab5if, Cisd3, Sult1a1, Pdcd6, Krcc1, Trak1, Kdelr2, Tsc22d3, Pld2, Irf7, Lcp1, Ankrd13c, Pxmp4, Eif4a1, Nop10, St3gal6, Ehd1, Rps8,
B3galnt1, Eif4e, Ccn2, Nedd8, Rbis, Mpst, Dcxr, Eif2s2, Atp5f1a, Chchd4, Rps10, Sod1, Calb1, Ntmt1, Btf3, LOC100910973, Mrpl27, Chpt1, Chd1l, Sar1b, Usp18, Nat8f3, Fbp1, Brk1, Tmed9

Down-regulated or lower (250):
Aadat, Abhd14b, Acaa1b, Acadm, Acsl4, Acsm2, Acss2, Acta2, Acy1, Adi1, Adora3, Agxt2, Aifm1, Ak3, Akr1a1, Akr7a3, Alas2, Aldh6a1, Ankmy2, Arf4, Arl2bp, Atp1b1, Atp1b3, Atp5f1d, Atp5mc2,
Atp6ap2, Atp6v1a, Atp6v1c1, Atrnl1, Baz1b, Bcas2, Bkgd, Brd2, Bri3, Bsg, Btbd1, Bzw1, C13h1orf115, C17h6orf62-ps1, Calm3, Canx, Ccdc47, Ccni, Cdc42, Cdh1, Cdv3l1, Cela1, Cert1, Cib1, Cisd1,
Clcnka, Cndp1, Cnpy3, Coa5, Comt, Copb2, Cpq, Cstb, Cth, Cxxc5, Cyb5a, Cycs, Cyp4a8, Cyp51, Dao, Ddx27, Ddx6, Degs1, Dennd5a, Dhrs1, Dio1, Dmgdh, Dusp7, Echs1, Efr3a,
Egf, Eif4g2, Eif5, Epcam, Ephx2, Eps8l2, Ethe1, Fbxw11, Fmo1, Fn3k, Folr1, G0s2, G6pc1, Gadd45a, Galnt11, Gatm, Gc, Gclc, Gdi2, Glmp, Gnb1, Gsta2, Gstt3, Guk1, Haao,
Hadh, Hao2, Hbs1l, Hibadh, Higd2a, Hipk1, Hmga2, Hmgn1, Hnmt, Hoga1, Iah1, Id3, Idh3g, Igfbp5, Inmt, Isyna1, Itm2c, Kansl2, Kcna2, Khk, Kiaa1191, Pnp, Krt7, Kti12, Lamp2,
Ldhal1, Lhpp, LOC103690178, LOC685548, Lrpap1, Macrod1, Maf1, Mal2, Manba, Map3k12, Map4k3, Marchf6, Mbd3, Mecom, Mgat3, Mpc1, Mpnd, Mrfap1, Mrps30, Msmo1, Nap1l4, Ndrg1, Nedd4, Nid2, Nit1,
Nme1, Nnt, Npm1, Odc1, P4hb, Pabir1, Pah, Papss1, Pck1, Pdia3, Pecr, Pgap6, Pgk1, Pgrmc1, Pkig, Plekha1, Plekhb2, Pllp, Pole4, Popdc2, Ppp1cc, Ppp1r1a, Ppp2ca, Ppp2r1b, Prlr,
Prph, Psma1, Pttg1ip, Pum2, Pyroxd2, Rab11b, Rab29, Rbpms2, Ren, Rhoa, Rhot1, Rmnd5a, Rnasek, Rnf10, Rnf5, Rpl10, Rpl6, Rraga, RT1-Da, Scp2, Sdhb, Septin4, Sert1, Shmt2, Slc17a5,
Slc22a2, Slc25a3, Slc25a30, Slc25a36, Slc27a2, Slc29a3, Slc38a2, Slc3a1, Slc6a18, Slc7a12, Slc7a9, Slco1a1, Snw1, Snx3, Sostdc1, Srsf11, Srsf5, Sult1c2a, Dst, Sumo3, Sypl1, Taf4, Taldo1, Tcp1, Tff3,
Thada, Tmed10, Tmem50a, Tmem50b, Tmem80, Tmlhe, Tnfsf12, Tns1, Tpm4, Tprg1l, Tram1, Tspan3, Ttc1, Tubb4b, Txnip, Ube2b, Ubqln1, Uso1, Usp5, Usp8, Wbp2, Wls, Zc3h15-ps3, Zeb1, Zfp36l1
